# BRD-K85802892

Organism: Homo sapiens
Source: Harmonizome dataset LINCS L1000 CMAP Chemical Perturbation Consensus Signatures
Set type: small molecule perturbation
Association: gene-small molecule associations by differential expression of gene following small molecule perturbation
Measurement: gene expression by L1000 assay

Increased expression (310):
DYNLT3, CCNB2, TARBP1, EIF5, GSTZ1, ST6GALNAC2, SMCP, ODF1, C1orf105, PENK, ATXN2L, E2F2, RGS17, AMZ2, ANKLE2, OARD1, PDE3B, ADAM5, FSD1, SLITRK5, KCNJ14, AURKC, TBP, DIPK1A, AKAP4,
ATP10B, LGALS3, CLDN4, LEP, EML1, ACRV1, ARPP19, PDE1B, LMO3, SYNGR4, FSCN3, ZPBP, SLC6A20, KLHDC3, BICDL1, OPCML, MYO7A, ZNF778, CAMTA1, BMP15, TCL1A, SLC6A14, LUC7L, GPR3, FOXRED2,
MYOZ3, PRM1, TULP2, CLDN7, ZFP30, GML, DSCAM, RETREG1, SLC7A2, C2CD2, PLK1, PKMYT1, UBE2I, RAP2C, DNASE1, CCDC7, ZNF134, CASP2, EGF, ACTL7B, TIMM22, WASHC4, ARPP21, TNF, CEPT1,
HERC6, NCAPH, LGALS3BP, YBX2, MRTFB, ZNF667, RPS11, TDRD1, GPD1, DIXDC1, IKBKE, CRB1, TXNRD3, CACNG3, CHAT, ABRAXAS2, PARVA, TAC1, CCL20, CD79B, TM7SF2, OR1A2, ZNF37BP, CHIC2, TSR2,
SELENOW, COLEC10, PPP1CA, TCP10L, LHX3, MS4A5, PLSCR2, PDE8B, TBL1X, SLC9A7, PDHA2, PPP1R1A, PRM2, NR1H3, TNFSF15, DDN, BDKRB1, PLAU, NUTF2, BANF1, WASF1, RPGRIP1, FSTL4, CSF3, KBTBD2,
RNF8, TULP4, EDA2R, RHBDF1, CENPBD2P, UBQLN3, AKT2, ACSBG2, ARPC5L, PPP2R3B, CYP2R1, GNAT2, CHD2, ARSD, SMR3B, AGPAT2, FXYD1, H3-3B, LRRC8B, ZNF235, LTB, IFI6, NPTX1, CYP27B1, TRIM36,
DRD1, ZNF91, NPY5R, SMURF2, MRAS, SIX3, PITPNC1, LDHAL6B, PLCB1, PLAC1, VPS13A, CWF19L1, UBR2, SPRING1, ZDHHC24, CTSB, CORO2B, BST2, PLEKHA8P1, ANO3, MYO5C, METTL22, IFNA21, MEP1A, CATSPERG,
SMC6, CITED1, IL1RAPL2, SLC7A10, GLRB, IFI44L, PYY, ATRNL1, ACTR3B, IMPA2, HNRNPL, CNR1, MYO1C, TCP11, CRISP1, REXO5, PRY, ALLC, COX10, CD81, PPIC, RBFOX1, GTF2H1, SEC11A, SLC7A9,
FRMD4A, RPRM, ADAM29, C1orf159, ENY2, TEX15, CARMIL1, GDAP2, CYRIB, ZNF544, DENND2A, ADAMDEC1, ZNF587, IL36G, ZMPSTE24, PDZD2, POLDIP2, BBX, SNORA21, SPMAP2, TMEM259, NEUROD6, PRKCB, ACACB, ZNF202,
GPR35, RARRES2, PPP3R1, UBE2H, UTP20, ADAM23, TRAPPC8, ZBTB44, RIGI, KLHL11, GHITM, PLCH1, CNN1, CEP85, CRISP2, CLEC4E, CD9, NPY, CIDEC, MED13, MAFB, MTA2, MX2, ZNF83, GNAL,
MAP2K4, PEX11A, BAG5, CLCF1, SPATA31F2P, TUBD1, ARPC2, SCN10A, ATP9A, RAD54B, NFAT5, FSHR, SH3GL3, GNL3L, ABCA1, RETSAT, PFKFB1, CRLF1, CATSPERZ, SPINK4, GIT2, KCNH4, RAMP1, PUS7L, BAG1,
SLC6A16, AKAP1, AKAP6, FLRT3, RSAD2, ANKRD7, STAB2, MYO16, KCNAB1, STUB1, ARAP2, CD58, CHRM2, AKAP13, NR2E1, ZNF783, TNFRSF12A, KCNIP2, MEX3D, GAPDHS, DNMBP, IZUMO4, SCAMP2, CORT, SDAD1,
ZNF706, PSEN1, ASPHD1, MED20, ANKRD12, CDKN2B, AGR2, RBM7, B4GALT1, ACSS3

Decreased expression (289):
ACAA1, PLEKHM1, BACE2, ADH5, NUSAP1, TAL1, STIMATE, TLR4, NAGA, PTGER4, TWIST1, ZNF710, ALAD, DAAM2, KIF20A, RTF1, GRAMD1B, MYO1D, CD40, PRPF4, HAPLN1, CPOX, PLSCR3, RBM34, CLIC2,
HARS1, NFATC4, THAP7, NSDHL, CPPED1, ARHGAP24, HABP4, UFC1, HLX, RCBTB1, GORASP1, PKLR, CYP26B1, MAGEC2, CDH8, C1RL, ZNF467, CARS2, HMGCS1, CCR8, EPOR, INPP4B, TMC6, CST6, NR4A2,
ECI2, EHHADH, ST3GAL4, CACNA1G, PLA2G12A, ETNK2, ACAD10, NRTN, CTNNA1, TAP2, RHD, DGS2, GOLM1, CHST1, IK, DROSHA, RAPGEF3, TAS2R7, APPL1, MLH1, GCLM, GAL3ST4, EPHB2, EDEM2, SIK1,
LY75, CR1, PRC1, STYK1, ADH6, KIF16B, SEC31A, DENND1A, CCL17, ARL14, FTO, MYCT1, ANGPT1, MCCC1, RAB9BP1, ACYP1, KLF2, NAAA, DICER1, MEGF6, FMNL1, MECOM, MIA3, UBE3A, DYNC1LI1,
KRTAP4-7, RRM2, STAM, MMRN1, ACSF2, FAT4, COXFA4L2, SDHA, TSPYL4, HDAC3, PEX26, IVD, FN1, HSD17B4, LRRN2, CTDSPL, C22orf46P, SKP2, HS3ST1, KLHL20, KCNN2, ITGA9, ATP5PO, SLC23A2, GDF11,
ZNF682, CDC42BPA, BTN3A3, STEAP1B, LMCD1, NFE2, ZBTB22, ESM1, TRAK1, LMNA, COL8A2, SLFN12, KCNK5, PHF1, TAOK3, RRM1, TRAPPC10, KDM3A, NUP43, UBA7, GAGE1, CGB3, NR1H4, TBX1, PSMB5,
IL7, PFDN2, SIGLEC15, CLUL1, OGDHL, MRPL9, CDKN1B, ANK1, FABP4, PEX11B, JCAD, TSC22D4, SLC12A9, APOBEC3F, SUSD5, MAML3, PPARG, RNF128, DFFB, MAP7, EOLA2-DT, NOS2, ARHGEF18, CDC14B, BCAN,
ANKRD34C, TNFSF13B, TRMT9B, SIX6, RAB3A, COL9A2, BORA, IRAK3, KCND2, DNAI4, CDK5RAP2, BST1, MSTN, CYP4F3, HLA-DQB2, NECTIN1, NKX6-1, RASGRP3, DAP3, NRN1, MBIP, SPTBN4, SYNGR1, HSD11B1, MAN2B2,
WDR70, RAB33B, FMOD, TPH1, ELANE, GNAQ, ADCYAP1R1, TCEAL9, MCM6, FXN, RBM48, PKNOX1, GRB7, IFT54, UBE2Q1, POPDC3, PER3, WDR7, SRGN, IL13RA2, RUFY1, SDHAP1, CLDN14, CCN3, PCDH1,
CSTF2T, LETM1, S1PR1, EGLN3, DUSP7, GLT8D1, HLA-F-AS1, RRAD, TRPV2, TMEM47, SNAI2, IL2RA, TNFRSF8, ADAMTS7, THBD, ZNF557, SH2D3A, LMAN1, HERC3, NXPE3, PDZK1, CLN5, TNPO1, ZNF623, TRAPPC11,
SLC13A1, PARVB, DDO, GJB1, DCTN4, CCL13, DNAI7, CCDC28B, CIITA, HERC2, ITSN1, MFSD6, GOLIM4, TAPBPL, HNRNPA3P1, TAP1, MEIS1, CHIA, SP2, RFX3, TYR, RHCE, SCGB1D1, ALDH3A1, OR3A2,
TXNL1, DMC1, BGN, CST7, WARS2, ETV7, ANKRD36BP2, SPANXD, CLDN16, IFNA6, FLAD1, MXD3, MAGEA10, PPIL2
